Carvedilol-2000 mg/kg in Corn Oil-Rat-Liver-5d
Rattus norvegicus, Enrichr library DrugMatrix

Set type: genes differentially expressed in rat or human cells and tissues after a compound
Resource: https://ntp.niehs.nih.gov/drugmatrix/

Up-regulated or higher (308):
A2m, Abcb6, Abcc3, Acsl4, Acta2, Adora3, Afg3l2, Agt, Akr1a1, Akr1d1, Akt1, Amfr, Anxa5, Aox1, Ap2m1, Apoa1, Apoa5, Arf4, Arf5, Arhgap8, Arl2bp, Tat, Atp1b1, Atp5f1d, Atp5mc2,
Atp5mc3, Bsg, C1qbp, C4bpa, Calm3, Camk1, Capn15, Cavin3, Ccng1, Cd63, Cd74, Cdh17, Cdipt, CES5, Cfl1, Chst10, Cib1, Cidea, Cldn3, Cltc, Clu, Coa5, Col18a1, Comtd1, Copa,
Copz1, Cox5a, Cox7a2l, Cp, Cpb2, Cr1l, Crb3, Cstb, Ctsl, Cxcl9, Cyb5a, Cycs, Cyp1a1, Cyp1a2, Cyp2c22, Cyp2c6, Cyp3a23-3a1, Cyp51, Degs1, Dhrs1, Diaph1, Dmgdh, Dnajc3, Dnpep, Dohh,
Dpp4, Dsp, Dusp3, Dynll2, Eef1b2, Egln1, Lbp, Eif4a1, Eif5, Emc3, Emc6, Enc1, Epcam, Ephx1, Etf1, Etnk1, Fabp2, Fgb, Fgf2, Fkbp11, Fkbp1a, Fmo5, Fth1, Gda, Gdi2,
Gldc, Glmp, Glod5, Gnb1, Gpnmb, Gpx2, Gsta2, Gstm1, Gsta3, Gstt3, Guk1, Gusb, Haao, Havcr1, Hmga2, Hmgn1, Hmox1, Hnrnpk, Hp, Hpn, Hprt1, Hrg, Hspa5, Hspa8, Hspb8, Hspe1,
Ibsp, Immt, Isyna1, Kmt2b, Kti12, Lamp1, Lamtor1, Lcn2, LOC120101643, Lsr, Lurap1l, Mag, Mal2, Manba, Manf, Mat1a, Mbd3, Mgat3, Minpp1, Mmp15, Mpnd, Mrfap1, Mrpl17, Mrps12, Msmo1,
Mvd, Mvk, Myadm, Myh9, Myo1b, Naxd, Ndufa3, Ndufb8, Nedd4, Nek6, Nfe2l2, Nherf1, Ninj1, Nit1, Nlgn2, Nme2, Nop9, Npm1, Nptxr, Nqo1, Nrbp2, Odc1, Orm1, Pabir1, Pbld1,
Pcbp1, Pcolce, Pcsk7, Pdia3, Pdia5, Pdlim1, Pecr, Perp, Pgam1, Phb2, Phlda3, Pitpnb, Pkdcc, Pklr, Pla1a, Plin3, Plpp2, Plrg1, Pmpca, Pmvk, Pnpla2, Pon1, Popdc2, Ppp2ca, Ppp2cb,
Ppp2r1b, Prelid1, Prkar2a, Psma1, Psma5, Psma6, Psmb3, Psmc1, Psmc2, Psmc4, Psmd13, Psmd2, Psmd3, Psme1, Pttg1ip, Puf60, Rab11a, Rab17, Rab5if, Rab6a, Rack1, Rad23b, Rbis, Rbm3, Rcl1,
RGD1561181, RGD1564906, Rhoc, Rnaset2, Rnf10, Rpl10, Rpl10a, Rpl12, Rpl23, Rpl32, Rpl39, Rps10, Rps15, Rps19, Rps20, Rps6, Sc5d, Sdcbp, Sdf4, Sec22b, Selenbp1, Selenop, Serpina10, Serpina3n, Serping1,
Sert1, Sf3b2, Slc22a18, Slc34a2, Slc38a2, Slc3a2, Slc44a4, Slpi, Smad5, Smim14, Smim7, Smpd1, Snw1, Sod2, Son, Sptbn1, Srsf5, Stap2, Stat3, Sult1a1, Sumo3, Tacr1, Tagln2, Taldo1, Tars1,
Tbca, Tgm2, Tm4sf4, Tmed2, Tmed9, Tmem134, Tmem176a, Tnfrsf12a, Tnfsf12, Tprg1l, Tpsb2, Tpt1, Tsku, Tubb4b, Txndc12, Ube2b, Ube2g2, Ube2z, Ubl3, UGT1A6, Ugt2b15, Uso1, Usp5, Vdac2, Vdac3,
Vim, Vmp1, Vps51, Wbp2, Wdr1, Ywhag, Ywhah

Down-regulated or lower (292):
Aadac, Aadat, Abat, Abca8a, Abcb11, Abcc6, Abi1, Acaa2, Acadm, Acat1, Acly, Acox1, Acox2, Acsl1, Adh1c, Adi1, Adipor2, Adtrp, Auh, Akr1c14, Akr7a3, Alad, Alas2, Alb, Aldh6a1,
Amacr, Anapc11, Ang, Apcs, Apoa2, Apoc1, Apoe, As3mt, Asgr1, Asic3, Atp5f1a, Atp5mc1, Atp5mf, Avpr1a, Baat, Bet1, Bkgd, Bola1, C1qa, C3, C4bpb, C9, Ca3, Ca5a, Carhsp1,
Cbr4, Ccl6, Cd302, Cdip1, Cdo1, Cebpa, Cela1, Cept1, Ces1c, Ces1e, Cideb, Cisd1, Clpx, Cmbl, Cmpk1, Comt, Cops9, Cpa1, Cpq, Crem, Crot, Csad, Cth, Ctsh, Cxcl12,
Cxxc5, Cyp2a2, Cyp2c11, Cyp2e1, Cyp2f4, Cyp3a18, Cyp4f6, Cyp7a1, Dcxr, Ddc, Decr1, Depp1, Dgat2, Dhrs3, Dhtkd1, Dio1, Dnase1l3, Dpyd, Dpys, Ebpl, Echdc1, Echdc2, Eci3, Egfr, Ehhadh,
Ei24, Enpep, Enpp2, Ephx2, Erlin1, Etfb, Ethe1, F10, Fabp1, Fabp7, Fads1, Fads2, Fah, Fasn, Fbp1, Fcna, Fetub, Fmo1, Ftcd, G0s2, G6pc1, Gamt, Gbe1, Gc, Gck,
Gckr, Gclm, Gjb1, Gk, Gls2, Glul, Gne, Gnmt, Grhpr, Grpel1, Gucy1b2, H1f0, Hacl1, Hadh, Hal, Hao2, Herpud1, Hsd17b10, Hsd17b2, Hsd17b6, HSD3B, Il1rap, Il33, Insig2, Isca2,
Itih3, Ivns1abp, Khk, Klkb1, Kmo, Kynu, Lamtor2, Lcat, Ldha, Ldhal1, Lias, Lipc, LOC366772, Lrp1, Lypla1, Macrod1, Maob, Map2k5, Mbl1, Mcee, Mgat4b, Mgst1, Mif, Mpc1, Mpst,
Mrpl15, Mrps23, Mrps33, Msrb1, Mtarc1, Mtarc2, Ndufb11, Nipsnap1, Nit2, Nr0b2, Nr1h4, Nrep, Nsdhl, Nt5e, Nudt7, Oaf, Otc, P4hb, Pah, Papss2, Park7, Pck1, Pebp1, Pemt, Pgrmc1,
Pgrmc2, Pigr, Plaat3, Plac8, Plekhb1, Plg, Plpp3, Polg2, Ppa1, Ppp1r3c, Prdx1, Prg2, Prkd3, Prlr, Prodh2, Prph, Psma4, Psmg1, Pxmp2, Pyroxd2, Qprt, Rarres2, Rbp1, Rcbtb2, RGD1565889,
Rida, Rnase4, Rpl35a, Rpl6, Rps17, S100a9, Sar1b, Scp2, Sdc2, Sdhb, Serpina3c, Serpina3m, Serpind1, Shmt2, Sigmar1, Slc10a1, Slc19a2, Slc22a7, Slc25a20, Slc27a2, Slc37a4, Slc38a3, Slc39a8, Slc66a2, Slc6a13,
Slco1a1, Slco2b1, Snrnp25, Sod1, Sparc, Spp2, Srd5a1, St3gal6, Stac3, Stmn1, Stmp1, SULT1C1, Sult1e1, Sult2a1, Tgoln2, Tln2, Tmbim6, Tmcc2, Tmem14c, Tmem150a, Tmem205, Tmem256, Tsc22d1, Tspan12, Tst,
Tyrobp, Ugdh, Ugp2, Upb1, Uqcc2, Uqcrc2, Uqcrh, Urah, Urod, Vegfa, Vkorc1, Vtn, Wbp1l, Wfdc2, Yipf1, Zfand6, Zfp36l1
